# CRCGN009_HEPG2_24H:C07

Organism: Homo sapiens
Source: Harmonizome dataset Carcinogenome Chemical Perturbation Carcinogenicity Signatures
Set type: small molecule perturbation
Association: gene-small molecule perturbation associations by differential expression of gene following small molecule perturbation
Measurement: gene expression by L1000 assay

nitrobenzene 41.2 um perturbation at 24 h in HEPG2 (Carcinogenome)

Increased expression (95):
ABCC5 UBQLN2 SFTPB CHMP6 MAP7 AMDHD2 DHX29 PLCB3 E2F2 CCDC85B CBR3 EPN2 PNKP TSC22D3 CCNA1 KCNK1 WDR25 CYCS IKBKE GPER1 RPL39L TIAM1 PPARG BZW2 SIRT3
CHRNG LOC122526780 DCUN1D4 EVL MAPKAPK5 SHC3 TNP1 MEST MAFK SLC6A13 FAM246A MCOLN1 ACTL7B EXOC3 SLC13A4 TBPL1 GALR3 TRIP13 GSTZ1 KRT3 ADGRE5 TMCC2 CYP2W1 SIL1 DDX51
NKX2-1 TMPRSS11D CWF19L1 ABHD4 ADGRB1 DIO2 APEX2 TRAIP INPP4B YIPF2 CEND1 PRRG3 BACE2 CCL24 PPP1R13B BRD9 PACSIN3 RAB21 FRAS1 PSPN SPRR1A RRS1 IRGC MATN4 BAALC
PIK3IP1 FAAP24 MSTO1 DLX6 C8A DKKL1 PCYT1B KCNF1 GPT ULBP2 ZNRF4 NGB INO80B FRS3 OSBP2 TRNAU1AP CRYBA4 CNNM1 MNMIP1 PGP

Decreased expression (55):
- LDHD (lactate dehydrogenase D)
- PCNA (proliferating cell nuclear antigen)
- ZNF586 (zinc finger protein 586)
- HSD17B11 (hydroxysteroid 17-beta dehydrogenase 11)
- ANKRD10 (ankyrin repeat domain 10)
- COG2 (component of oligomeric golgi complex 2)
- THAP11 (THAP domain containing 11)
- PPP2R3C (protein phosphatase 2 regulatory subunit B''gamma)
- IARS2 (isoleucyl-tRNA synthetase 2, mitochondrial)
- NISCH (nischarin)
- YME1L1 (YME1 like 1 ATPase)
- FBXL12 (F-box and leucine rich repeat protein 12)
- EGF (epidermal growth factor)
- FGFR4 (fibroblast growth factor receptor 4)
- FIS1 (fission, mitochondrial 1)
- RFC2 (replication factor C subunit 2)
- DSG2 (desmoglein 2)
- MAP4K4 (mitogen-activated protein kinase kinase kinase kinase 4)
- PKIG (cAMP-dependent protein kinase inhibitor gamma)
- PSRC1 (proline and serine rich coiled-coil 1)
- PAFAH1B2 (platelet activating factor acetylhydrolase 1b catalytic subunit 2)
- VAT1 (vesicle amine transport 1)
- TARBP1 (tRNA guanosine 2 -O-methyltransferase TARBP1)
- TOMM70 (translocase of outer mitochondrial membrane 70)
- ZNF134 (zinc finger protein 134)
- FOXO1 (forkhead box O1)
- ADSL (adenylosuccinate lyase)
- SLC46A3 (solute carrier family 46 member 3)
- DNM1L (dynamin 1L)
- CIAPIN1 (cytokine induced apoptosis inhibitor 1)
- SAMM50 (SAMM50 sorting and assembly machinery component)
- ARCN1 (archain 1 coat protein complex I subunit delta)
- OXA1L (OXA1L mitochondrial inner membrane insertase)
- DHRS7 (dehydrogenase/reductase 7)
- TM9SF2 (transmembrane 9 superfamily member 2)
- ZNF551 (zinc finger protein 551)
- SLC16A10 (solute carrier family 16 member 10)
- EDEM1 (ER degradation enhancing alpha-mannosidase like protein 1)
- SUN2 (Sad1 and UNC84 domain containing 2)
- UQCRFS1 (ubiquinol-cytochrome c reductase, Rieske iron-sulfur polypeptide 1)
- ATP6V1D (ATPase H+ transporting V1 subunit D)
- TRAPPC4 (trafficking protein particle complex subunit 4)
- PTPRK (protein tyrosine phosphatase receptor type K)
- NDUFS2 (NADH:ubiquinone oxidoreductase core subunit S2)
- ITGAM (integrin subunit alpha M)
- ZNF197 (zinc finger protein 197)
- CHEK1 (checkpoint kinase 1)
- USPL1 (ubiquitin specific peptidase like 1)
- TSEN2 (tRNA splicing endonuclease subunit 2)
- NDUFA10 (NADH:ubiquinone oxidoreductase subunit A10)
- SUCLA2 (succinate-CoA ligase ADP-forming subunit beta)
- ZNF304 (zinc finger protein 304)
- OLFML3 (olfactomedin like 3)
- POMP (proteasome maturation protein)
- SEMA3G (semaphorin 3G)
